# CPC004 HT29 6H-trichostatin a-10.0

Organism: Homo sapiens
Source: Enrichr library LINCS L1000 Chem Pert
Set type: genes differentially expressed after treatment with a drug or compound
Resource: https://clue.io/

Up-regulated or higher (104):
CAPZB, CCNA1, MELK, C3orf36, FAM182B, CA12, AKAP1, FBXO24, ZNF451, GOLGA1, VCAM1, H2AX, ATP6V0E1, DDX52, AURKA, ZNF410, CDO1, AKAP10, ARHGDIA, GGA1, GULP1, AKR1C2, ESRRA, ATF4, ST3GAL6,
GADD45A, PNLIPRP2, LILRB3, BIRC2, TEDC2, ATF5, ITGA10, CA6, TJP1, GHR, GUCY1B1, LINC00588, MLLT11, GNAI3, NOTCH1, PRCP, GYPA, APOE, COL18A1, DSG2, KYAT3, BEST2, C9ORF38, POGLUT2, AKR1C3,
ZNF586, APBA1, HMOX2, HSPH1, CD3E, DMTN, LAMA3, ARHGAP28, ALOXE3, TRIM2, B9D2, BAX, DHRS12, MAP3K4, ARHGAP11A, ALAS1, KIT, SLC35F6, CPNE6, CDC14A, PPIG, DGKE, APBB2, ANGPTL4, CCDC144A,
CRISP1, NR2F6, ALDH7A1, FOXO4, GFAP, CCNL1, CYP2A6, DNAH3, CCNA2, REX1BD, DMAC2, AHCYL2, ALOX15, CAT, ZNF593, PMPCA, ASGR2, GYG2, ITGB3, ETV2, IKBKB, C1orf35, C11orf71, DNASE1L3, APOC4,
CPN2, PLS1, CCKBR, GNAQ

Down-regulated or lower (71):
ADD3, ALDOA, ALX3, ARHGAP26, ASGR1, BAHD1, BBIP1, BEX4, CACNA1I, CBS, CD6, CDX1, CEP76, CLEC1B, CMKLR1, CNOT7, CRHR2, CTNND1, CYP2A7P1, DAXX, DDX3X, DMAC2L, DSP, DTNA, ELK4,
EPHA3, EVI2B, EXOSC4, FAM149B1, FAM153A, FBXO11, FOXF1, GABRR2, GAPDH, GPATCH1, GPR137, GRIN1, H3C8, HAVCR1, HINT1, HIP1R, HR44, HSD17B11, INPP5B, JPT2, KCNA6, KCND3, LILRB3, LPGAT1, MST1R,
MTERF4, NALF1, NIPSNAP1, NPR2, NRAS, NRP2, NUS1P3, NUSAP1, OR7C1, PCM1, PLCE1, RECK, SH3BP5, SMNDC1, STAT5B, TCERG1, TMCO1, TP53BP1, TSPAN3, TUBB6, YRDC
